Organism: Homo sapiens
Source: Harmonizome dataset CMAP Signatures of Differentially Expressed Genes for Small Molecules
Set type: small molecule perturbation
Association: gene-small molecule associations by differential expression of gene following small molecule perturbation
Measurement: gene expression by microarray

Increased expression (99):
POU4F2 RBM5 CD83 ARFGEF2 BTNL2 DOCK9 RGS12 REPS1 CCR9 TBX5 CHRNA9 BCL6 SAFB2 CHRNB1 SYNE1 ATP8A1 MPZ H4C5 CSF1R NPY4R NPAS2 GPR22 UBA7 CLIC2 CRYGC
DYM IFIT5 PIGC PRDX2 RO60 APOE RPS3A AOX1 PCDH11Y KCNJ1 ODAD2 RND1 TRAF3IP3 DOK4 OR7A10 AKAP8L LY6G6C ATP2A2 PSG1 PDE4D AHCYL1 PPARD LINC01587 EPHB2 JADE2
ZNF493 BTF3P11 CRMP1 PMS2P2 ELOVL5 MIP PTAFR FOXH1 ICOSLG ZNF419 UNC93B1 SDC3 SLN YOD1 KRT6B KLF12 H6PD FAM120C AR HNRNPM ATF6B PTCRA DMPK FUT3 FGF21
EDA GLDC ANKH PBXIP1 HMOX1 ABCA2 IGL NIPAL2 TRMT44 PIP5K1A MYBPC3 OR2F1 TLR2 RALGPS2 CARTPT ITGB7 SPOCK1 ZSCAN31 BHMT2 AQP1 SEMA5A RASSF2 ZG16 PTHLH

Decreased expression (99):
FBXL6 PTCD2 RANBP17 JMJD4 INPP1 SH2D4A STAG3 YEATS2 LRRC61 EFHD2 PIBF1 LIME1 LARP6 VEGFB GRTP1 TENT5C PDK1 FLNC SLC12A9 PGP PDLIM2 KLK5 ETS2 GNAT2 C6orf47
PACS1 ZNF350 RIBC2 MRNIP ANKZF1 H2BC4 WDR18 SLC44A1 SLC25A23 NPFFR1 IL4R FAAP24 ARHGDIB CARMIL1 CBX8 C5AR2 ZNF282 HERC6 RANGRF NNAT ACAD10 ADCY6 RASL11B SYNGR3 ZNF623
PLD2 APOLD1 CLBA1 MAP3K3 EEF2KMT MRM1 SLC9A8 POM121 SEMA4A DUSP5 KIF13A TIMM50 LZTS3 STXBP2 SLC12A5 HOXC10 RPAP2 FSTL3 SCRN3 ARHGEF16 PROS1 CXCR2 DPY19L1P1 DGKE FUZ
ERO1A BCL11B CCDC121 MED9 ADAP2 GCNT1 ABI3BP GPS1 MAGEA6 LAMB3 MYL5 MANBA TRABD HECTD3 ANXA2P3 ZNF329 SUN2 SKI HNRNPA3P1 VPS37B TRPM4 RPAP1 C10orf95 MXD3

Gene set: loracarbef-3532
